# CPC014 HEPG2 6H-gefitinib-10.0

Organism: Homo sapiens
Source: Enrichr library LINCS L1000 Chem Pert
Set type: genes differentially expressed after treatment with a drug or compound
Resource: https://clue.io/

Up-regulated or higher (22):
HSD17B11 DNPH1 ATP2C1 C5 CDHR1 CLPX SLC5A6 CHRDL1 CDH3 DSG2 ERLIN1 DKK3 ADH5 BNC2 RBM15B SNCA JUN BATF CTF1 HHLA1 JPT2 CROCC

Down-regulated or lower (8):
- NR4A2 (nuclear receptor subfamily 4 group A member 2)
- IMPG1 (interphotoreceptor matrix proteoglycan 1)
- ABCC6 (ATP binding cassette subfamily C member 6)
- CD7 (CD7 molecule)
- NUP188 (nucleoporin 188)
- PTMA (prothymosin alpha)
- NCK2 (NCK adaptor protein 2)
- PRDM4 (PR/SET domain 4)
